Set: Sox9 Secreted Niche Factors GSE54424 1
Species: Mus musculus
Database: Enrichr library RNAseq Automatic GEO Signatures Mouse
Study: GSE54424
Set type: genes differentially expressed between conditions of a GEO RNA-seq study

Up-regulated or higher (250):
3110001I22RIK, Abcb1b, Abcc3, Abcg2, Adamts1, Adig, Adm, Adra2c, Adrb2, AI607873, Aknad1, Aldh1a1, Aldh1a7, Alms1-ps2, Alox8, Arsi, Bbc3, Bcl2a1d, Bmp1, Bmp8b, C1ra, C1rl, C1s1, C3, Cbr2,
Ccdc162, Ccdc27, Ccdc3, Ccdc68, Ccl2, Ccl27a, Ccl27al, Ccl27b, Ccn4, Cdh11, Cebpd, Ces2e, Chka, Ckm, Clec3b, Cnn1, Cntfr, Crip3, Crnn, Cxcl1, Cxcl10, Cxcl9, Cyp2b9, Depdc7, Dhrs2,
Dhrs9, Dsc2, Dsg2, Dusp6, Edn1, Eln, Eno1b, Enpp5, Entrep1, Epas1, Epha2, Errfi1, Fads1, Fam124a, Fam184a, Fgfbp1, Fgfr2, Fhit, Fn1, Fndc1, Fscn1, Gadd45a, Gadd45g, Gask1b, Gbp2,
Rgs16, Gm10182, Gm10221, Gm10232, Gm10273, GM10702, Gm12178, Gm12254, Gm12346, Gm12579, Gm12693, Gm12715, Gm12901, Gm13226, Gm14584, Gm15195, Gm15542, Gm15603, Gm17450, Gm21974, Gm28041, GM28048, Gm2810, Gm28374, Gm3375,
GM42742, Gm45208, Gm5979, Gm6055, Gm6123, Gm6286, Gm6451, Gm6563, Gm6939, Gm6981, Gm7125, Gm7666, Gm7862, Gm8146, Gm8199, Gm8420, Gm8623, Gm8741, Gm9761, Gm9800, Gng3, Gnmt, Gprc5a, Greb1l, Guca1b,
Guca2a, Gucy1a1, H2ac18, Hdac1-ps, Hmga1, Hs3st1, Icosl, Ier5l, Ifi202b, Ifitm3, Ifrd1, Il11ra2, Il1r1, Kansl2-ps, Kcnc4, Kcng4, Klhl29, Klk1b22, Mafa, Kpna2-ps, Kpna2rt, Krt16, Krt24, Lax1, Lcat,
Lrrc3b, Lsmem1, Map1b, Marveld3, Mesp2, Misp, Mmp15, Mmp2, Mndal, Mt1, Mt2, Myoc, Myocos, Nat8f3, Nat8f4, Nat8f7, Ncoa4-ps, Neto2, Ngf, Niban1, Nppc, Npr1, Nptx1, Ear2, Nudt11,
Pagr1b, Pde4d, Pglyrp2, Phactr1, Phyhipl, Plau, Plaur, Pls1, Prnd, Ptger4, Pxdc1, Rab3il1, Ramp1, Rasd1, Rasl11a, Rassf6, Rbm38, Rbpj-ps3, Reln, Rhoc, Ripk3, Rnf112, Rnf125, Rpl15-ps6, Rpl30-ps3,
Rplp0-ps1, Rps15-ps2, Rps18-ps6, Rps3a1, Rps8-ps1, Rrm2, Rtraf-ps, Selenbp1, Selenbp2, Serpina3c, Serpinb1a, Serpinb9, Serpine1, Slc11a1, Slc2a1, Slc38a4, Slc43a2, Slit3, Socs1, Sox4, Sprr1b, St6galnac5, Stfa3, Stom, Tent5c,
Tfpi, Tfrc, Thbd, Thbs2, Tll1, Tmem196, Tnc, Tnfrsf12a, Tnfrsf13b, Tpmt, Trim12a, Tspan11, Ttc12, Ube2ql1, Vav3, Vegfa, Vit, Wdr72, Wnt11, Ywhaq-ps1, Zc3h8, Zfp296, Zfp708, Zfp72, Zfp991

Down-regulated or lower (249):
Snx32 Rasip1 Sspn H3f3a-ps2 Rho Gprc5b Cyp2d22 Abhd12b Casq2 Gm7803 Bdnf Rassf5 Tceal3 Mmp11 Scrg1 Mrpl48-ps C9 Shfl Cck Ifnz Samd11 Plp2rt Ogdhl Inhbb Gm17194
Gm13288 Sh3tc2 Cd46 Pagr1a Gja4 Tafa5 Ccdc9b Slc2a13 Timp2 S100a4 Abca4 Npnt Fut2 Lemd1 Thsd1 Wfdc3 Serpina3n Runx2 Ldlrad3 Ift57 Xlr3b Atp2a3 Dqx1 Itm2a Zfp422-ps
Cnih3 Dpep2 Syt7 Apba1 Fam171b Adgra3 Ndrg4 Sulf2 Spon2 Rnf150 Cep112 Zfp286 Gnb1l Col14a1 S100a3 Kifc2 Msl3l2 Zfp462 Lbp Gstm7 Dlk1 BC089491 Gm10521 Mdga1 Rpl17-ps8
Eid3 Tspan2 C1qtnf12 Gm12286 Mdga2 Ntn4 Duxbl1 Fzd2 Lsm11 Msrb3 St6galnac6 Adora2a Tssk4 Agbl1 Enc1 Eps8l3 Gm42878 Tsku Gm28635 Gm3468 Irx3os Ankrd2 Slc34a3 Itpripl1 Gm973
Nrep Celf5 Gm9964 Sp100 Capza1-ps1 H3f3c Atp13a2 Cyp46a1 Hvcn1 Wif1 Ccdc148 Gdf10 Tbkbp1 Xlr4b GM10038 Ccser1 Gm7902 Fkbp10 Gm7729 Fzd9 Cbx6 Liat1 Grik1 Lef1 Fam110d
Prn Qrich2 Gm6750 Msx2 Adamts10 Lgr6 Pde9a Slc14a1 Prrt2 Usp13 Igsf9 Hmgb1-ps2 Dlx3 Nrip3 Gm38317 Prune2 Trim32 Adgrb3 Folr2 Kctd4 Tbc1d30 Phyhip Fam227a Hmgn2-ps Mdm4-ps
Gpc6 Abcc6 Fzd7 St8sia1 Adamtsl4 Adcy1 Ppp1r3c Plxna4 Kctd14 Ntm Emp3 Tmem59l Sorcs2 Gm8113 Mns1 Gpm6b Gm5819 Serpine2 Stard8 Zfp503 RP23-313J14.7 Gm14270 Cyp2b27-ps Serpinb11 Gm13370
St6galnac2 Zfp449 Nell1 Entpd3 Reep1 Gm15899 Scube2 Unc5c A930011G23Rik Fat3 Fbxo48 Noxo1 Ndrg2 Gpr162 Dab2 Pakap Cybrd1 Usp18 Phldb1 Hid1 Gnaz Tgfbr3l Cpt1b BC016579 Bend6
Igfn1 Chsy3 Cyp26b1 Mansc1 Klhl2 Col8a2 Dpysl3 Sv2a Pianp Slc5a4b Gm29609 Ncald Myh8 Accs Camsap3 Stra6l Gda Nkd1 Gm10240 Prf1 Klk12 Dnaaf8 Pin4-ps Sostdc1 Tspan33
Gapdh-ps16 Flt3 Arhgap26 Mamstr Gm26920 Trim6 Ccl21f Wwp2 Sparc Gm15470 Nfatc4 Smarca1 Fstl1 Lhx2 Smim3 Cfap44 Gm14443 Dusp18 Tspyl4 Dnm1 Akap19 B3gnt7 9130008F23Rik Tead4
